Organism: Homo sapiens
Source: Enrichr library LINCS L1000 CRISPR KO Consensus Sigs
Set type: genes differentially expressed after knockdown, knockout, mutation or overexpression of the named gene
Resource: https://maayanlab.cloud/sigcom-lincs/#/Download

Up-regulated or higher (241):
ACADVL, ACTN1, ADAM8, ADAMTS5, ADM, AKAP8, AKR1B1, AKR1C3, AMIGO2, ANPEP, AREG, ARL4C, ARMCX1, ARPC4, ATP13A3, ATP2A3, AZGP1, BAMBI, BASP1, BBOX1, BCL2A1, BEX3, BEX4, BICC1, CA2,
CAMTA2, CAPN1, CAPN3, CCN3, CCND3, CD36, CDC20, CDH6, CDK11A, CEBPD, CENPT, CHI3L1, CLDN8, CLUH, CP, CRYAB, CTSD, CXCL10, CXCL12, DAB2, DGKZ, DIPK1A, DLC1, DLK1, DNAJA3,
DNAJB14, DPP4, DRAM1, DUSP5, EGR1, EHD2, ELF5, EMP3, EMX2, ENC1, ERCC1, FABP4, FKBP11, FN1, FTH1, G6PD, GABRP, GADD45A, GALNT1, GBE1, GLS, GRAMD2B, HBD, HMGCS1, HMGCS2,
HSD17B2, HSPA1A, HTRA1, IL32, KCNE4, KDM6B, KLF10, KLF2, KLK5, KRAS, KRT14, KRT23, KRT5, KRT7, LDLRAD4, LGALS2, LMNA, LOXL2, LRRC17, LTF, LY96, LYN, MAFF, MAP3K7CL, MBNL2,
MBOAT7, MED13L, MFAP5, MFGE8, MGRN1, MICAL2, MMP7, MMP9, MNT, MRTFA, MT1E, MT1F, MT1G, MT1X, MTCL1, MUC1, MVP, MXRA7, MYBPC1, MYH9, NCALD, NDEL1, NDUFA3, NDUFV1, NFAT5,
NOTCH1, NOTCH2NLA, NPY1R, NT5E, NUPR1, OXTR, PADI2, PDE4DIP, PDGFC, PDGFD, PDLIM2, PDPK1, PDZK1IP1, PEG10, PEG3, PFKP, PFN2, PHACTR2, PHLDA1, PHLDA2, PIK3CD, PKM, PLAGL1, PLD3, PLEKHM1,
PLIN2, PLK2, PLOD2, PNMA2, PPIF, PPP1R15A, PRKAR2B, PROM1, PTK2B, PTX3, PYCARD, RAB29, RABAC1, RAP1GAP2, RASSF4, RECK, REXO2, RFTN1, RGS16, RGS4, RHOD, RIPOR2, ROPN1B, RRAGD, RTN2,
RUNX1, SCAND1, SCG5, SCGB2A1, SCGB2A2, SDC4, SEC24A, SEPHS2, SERHL2, SERPINA1, SERPINB2, SFXN3, SGCE, SGK1, SIKE1, SIRPA, SLC26A2, SLC2A6, SLC4A4, SMURF2, SNAI2, SOD2, SOX9, SPHK1, SPRED2,
SQSTM1, STAB1, STC2, STOML1, TAX1BP3, TBC1D4, TCIRG1, TCTA, TFPI, TFPI2, TGFB1, THBS1, TIMM22, TIMP1, TIMP3, TLE4, TM4SF1, TMEM147, TNFRSF25, TNNT1, TPD52L2, TPP1, TRAPPC3, TRAPPC6A, TRIM8,
TSC22D2, TUBA4A, TUFT1, TXLNA, UROD, VAMP2, VCAM1, VEGFC, VPS4B, WASL, WDR7, ZC3H12A, ZNF512B, ZNF83, ZNF91, ZNHIT1

Down-regulated or lower (246):
CAPRIN1, EPB41L4B, CLDND1, STEAP1, ALDH2, SPC25, ID2, S100B, STC1, EXOC5, DEFB1, ACAT2, SMU1, ABHD17B, PDE4D, CAV1, XRCC5, PAPSS1, F3, LRRFIP1, ERBB3, ZBTB1, NTS, COL15A1, PTGES3,
CPS1, CFAP298, MFAP4, LY6D, AGTPBP1, GLUL, HOMER2, TGFB3, RAMP1, XPO7, ITGA6, HMGB1, SLC39A8, HSP90B1, CSTA, TRA2A, ANXA1, ATP1A2, RCAN1, TAF9B, ANO1, MARCO, SSBP2, HSP90AA1, TMPRSS4,
OLFML3, NAT1, TSPAN8, PSMD11, FBLN1, DUOX2, MYO5C, LTBP1, FRS2, CHAC1, HSD17B4, MMP1, CACYBP, NVL, ID1, GPRC5A, SORD, ALDH1A2, PCDH9, KDM5D, DSTN, EPHB2, COL1A2, SEMA3B, FZD5,
NFYB, ITPR1, ETS2, GDE1, METRN, ITM2A, FOXF1, TMEFF1, DES, ODC1, EIF1AY, NUDT21, INSR, CDH19, ERAP2, COL21A1, MAP2K6, GNAI1, MYO1B, GALNT12, SFTPC, CTSZ, CFD, AGPAT5, DAZAP2,
TXNIP, NEBL, SMARCA1, SNX13, FEZ1, ZBTB18, STT3A, MAP3K1, FA2H, ZNF318, TMED10, BCLAF1, CPM, CXADR, MXRA5, MYRF, LIMD1, CFH, HOXB7, AGR2, ACTG2, CHST11, PGAP1, ANOS1, KIF5C,
IFT57, PTCH1, BORA, YEATS4, CASP10, FERMT1, HLA-DPB1, ANP32A, DHRS3, LAMP3, PMEPA1, SRC, ALDH1A3, AFF1, YBX3, NDNF, MRPL42, FZD6, CNIH4, EMP2, CAV2, S100A7, CARMIL1, GLE1, BMP6,
WFDC1, SCYL2, WNT5A, ATP10B, HSPD1, PLAC8, CALCA, SERINC5, RARRES2, YWHAB, CALB1, SELENOP, GYG2, CLEC2B, SET, PSAT1, PDE3B, CKB, IGFBP2, RPS4Y1, SRSF1, WFDC2, MMP3, KCTD20, VLDLR,
SPAG5, SELENBP1, OSR2, KRT13, ADGRG6, GRB14, DDX3Y, PRRX1, GPM6A, BMP4, SERPINB9, ADIRF, MAP3K5, CHN1, TPBG, NELL2, RETREG1, S100P, SCGB1A1, RUSC1, RBBP4, BHLHE41, KIF18A, RIOX2, ZNF207,
HIP1, ARHGDIB, SCAMP1, SPRR3, CLU, PRKCB, SRSF7, MMP12, SLCO1B3, RHOH, MGP, ALDOC, NINL, PBX1, SORBS1, PRNP, CD1A, SYK, SEMA4D, MMP10, NR4A2, PRIM2, SERPINB6, CNPY3, LUM,
SYBU, GPM6B, CSGALNACT1, AIDA, STAT3, CD99, COLEC12, FGFR3, RARRES1, TUBB, ITGA10, ALDH5A1, TFDP1, RAB25, CTSC, RHOA, SHTN1, KLHL7, LTA4H, BPHL, AOPEP

Gene set: CLK1
